Organism: Homo sapiens
Source: Harmonizome dataset Carcinogenome Chemical Perturbation Carcinogenicity Signatures
Set type: small molecule perturbation
Association: gene-small molecule perturbation associations by differential expression of gene following small molecule perturbation
Measurement: gene expression by L1000 assay

Increased expression (46):
- PPP1R13B (protein phosphatase 1 regulatory subunit 13B)
- SNAP25 (synaptosome associated protein 25)
- C2CD2 (C2 calcium dependent domain containing 2)
- SLC37A4 (solute carrier family 37 member 4)
- ID2 (inhibitor of DNA binding 2)
- CHAC1 (ChaC glutathione specific gamma-glutamylcyclotransferase 1)
- OLFM1 (olfactomedin 1)
- ACE2 (angiotensin converting enzyme 2)
- NEFM (neurofilament medium chain)
- IGF2BP2 (insulin like growth factor 2 mRNA binding protein 2)
- DDC (dopa decarboxylase)
- FGFR4 (fibroblast growth factor receptor 4)
- RSF1 (remodeling and spacing factor 1)
- GNG3 (G protein subunit gamma 3)
- KCTD14 (potassium channel tetramerization domain containing 14)
- RBBP7 (RB binding protein 7, chromatin remodeling factor)
- NELL1 (neural EGFL like 1)
- ALG8 (ALG8 alpha-1,3-glucosyltransferase)
- CLNS1A (chloride nucleotide-sensitive channel 1A)
- SCG3 (secretogranin III)
- STMN2 (stathmin 2)
- UVRAG (UV radiation resistance associated)
- CALML4 (calmodulin like 4)
- SLC12A5 (solute carrier family 12 member 5)
- MYO1A (myosin IA)
- NARS2 (asparaginyl-tRNA synthetase 2, mitochondrial)
- WDR4 (WDR4 tRNA N7-guanosine methyltransferase non-catalytic subunit)
- VIL1 (villin 1)
- SLC25A13 (solute carrier family 25 member 13)
- CAPN5 (calpain 5)
- DOK4 (docking protein 4)
- MADCAM1 (mucosal vascular addressin cell adhesion molecule 1)
- CLCN5 (Cl-/H+ antiporter 5)
- USH1C (USH1 protein network component harmonin)
- SESN1 (sestrin 1)
- GNA14 (G protein subunit alpha 14)
- ABCB1 (ATP binding cassette subfamily B member 1)
- LGI1 (leucine rich glioma inactivated 1)
- SYN1 (synapsin I)
- GABRG2 (gamma-aminobutyric acid type A receptor subunit gamma2)
- SSUH2 (ssu-2 homolog)
- NYNRIN (NYN domain and retroviral integrase containing)
- CHGB (chromogranin B)
- NEFL (neurofilament light chain)
- BEX2 (brain expressed X-linked 2)
- AAMDC (adipogenesis associated Mth938 domain containing)

Decreased expression (16):
RNF167 MSMO1 HMG20B KRT14 G3BP1 NT5DC2 PFN1 ARID4B REEP5 ACAA1 CD9 ZFHX4 DUSP4 KLHL2 PSMB6 GDF15

Set: CRCGN016_MCF10A.WT.HP_24H:E17
vinyl acetate 34.67 um perturbation at 24 h in MCF10A.WT.HP (Carcinogenome)
